Organism: Homo sapiens
Source: Enrichr library Sciplex Drug Perturbation Signatures 2025
Set type: genes differentially expressed after treatment with a drug or compound
Resource: https://jaspar.elixir.no/

Up-regulated or higher (498):
DEPDC1B, SELENOI, HSP90AB1, GAPDH, QSER1, SLC5A3, CMC1, EHBP1, IARS1, CTNNB1, FYCO1, ENPP3, ELAPOR2, HBG1, EIF3K, IGFBP4, THRAP3, MAP3K2, NUDCD1, ZBTB20, DENND4A, KLHL22, HPCAL1, UBAC1, MGAT5,
DNAJC7, CERS6, FAT1, PTH2R, ERC2, ACSS2, TPM4, SCN9A, MICU1, BCAS3, AKAP9, THSD4, ASCC3, CENPK, ACTN4, MTHFD1L, MAN1A1, RSPRY1, STARD7, ZNF644, KDM5B, MLLT10, RBBP4, POU2F1, CLIP1,
KRCC1, NIPSNAP2, GOLM2, SOS1, CAPN1, CSNK1A1, FER, LYRM4, UGGT2, AFG1L, COPG2, STIM2, TMEM41A, LYPLA1, TFF1, ZSWIM6, SGMS1, ARHGAP21, CDCP1, BLVRB, UBIAD1, SPC25, ZNF217, PIK3C3, MKI67,
RALA, CCDC91, CKAP5, BCL2L13, ELF2, RHD, DLG5, CALM2, UBE2H, PEX6, CDC42BPA, LUC7L3, FNBP1, PRRC2B, FAM178B, RERE, FDFT1, NUTF2, ARHGAP24, CD2AP, ITGA5, ABCC4, ZNF148, ELP3, FBXO42,
PEX7, TOR1AIP2, ANKRD26, HNRNPH1, CMC4, HNRNPAB, SCMH1, ATP2B1, ATG7, RELN, ARHGAP35, PKP4, SKIC3, CDK19, FAF1, CLCN3, GATAD2A, DCAF7, TANC2, VPS41, NUP188, ASH1L, POLE, HDAC4, ESCO1,
SULF2, FAM120B, ARPC2, TRNT1, TM9SF4, PMPCA, NRDC, MAPK8, COPB1, KRT8, CCDC93, TAX1BP1, MTHFR, PSMD12, RAI14, KRT18, USP12, SREBF2, MFGE8, USP36, IBTK, RASA3, DAPK1, STRIP1, KDM4C,
DNAJC16, TFDP2, UNC45A, BMP2K, FHIT, CLIC1, USP46, SDHA, NPEPPS, HACD3, CELF1, NUCKS1, MSH6, AGFG1, ADNP, TOX4, NCOA7, MPHOSPH9, FLOT2, LAMP2, CD81, CTTN, ZNRF1, RPL15, GABRG3,
RB1CC1, GLG1, THRB, NECTIN2, ULK4, HERC1, BICD1, ATP2C1, TMCO1, PHACTR2, GNPDA1, NFATC3, TBCD, TMEM131, STK4, HBA2, NAP1L4, MED13L, PTPRS, HNRNPA1, LOC112694756, EYA3, RABGAP1L, PARD3B, PTPRJ,
LDLR, TAF1, HSDL2, CREB1, PGAP2, NSRP1, XPO6, GATAD2B, POLG2, PI4KA, HEATR6, BDP1, CAP1, ITPR1, ACER3, CADM2, HECTD1, DSPP, POM121C, MAD1L1, ACLY, WASF2, FLNA, CDK5RAP2, KRT19,
FAM117A, RAB28, CPNE8, BRIP1, POTEF, ZCCHC7, PITRM1, NLRP1, TRIM56, MICAL2, ABI1, SORBS1, CEP350, PHF20, TXNRD1, F2RL3, BLTP3B, MAP4, EMP3, ECE1, SRRM1, MYO18B, NIPBL, MAPK1, ST3GAL3,
SSBP1, YWHAG, VIM, NCOA3, CMSS1, LY6E, G3BP1, XKR3, NPLOC4, SPIRE1, MAP2K5, POLA1, TRIP12, TRNAU1AP, DGKH, PPP1R12A, HSPA4, HSPB1, MFSD11, IKBKB, PSMD8, LEF1, ACTR2, PLOD1, SNX9,
NUCB1, ADPGK, MFSD12, TOP2B, ERC1, NPM1, TXNDC12, MPRIP, PCSK6, AVL9, TGFBR3, MEIOB, PIKFYVE, ENO1, HUWE1, FOXK2, NGLY1, PIP5K1A, MDK, PRKCB, AK1, PRP4K, FUBP1, NCOR2, PLEKHH3,
SAMSN1, WNT5B, TRIM27, ZNF586, MARK2, PDHX, ARMH4, PERP, CARD8, RORA, UBXN4, REST, SHQ1, PHF19, TPI1, GABPA, LCOR, ENSA, FBXL18, VPS13B, NUP54, NEBL, FOXP1, PGPEP1, KIAA1958,
SFMBT2, ATP2A3, PSIP1, TIMP1, SCARB1, FUT8, KIAA0232, DCHS2, IGF1R, PDE8A, SNRNP40, CDC25C, TMSB10, USP14, USO1, FKBP5, MYO3B, WSB1, PCGF6, SENP7, E2F3, UBE3C, SLC2A3, MMAB, UBC,
USP8, SLC27A2, GSR, STEAP1B, MAP2K1, FANCI, SLC7A11, SCAF11, ZBTB35, NAA15, ITCH, JARID2, UBE3D, RSBN1, ADGRE5, PLEKHA8, SEC24B, RNF115, COX6A1, TMBIM6, RPS20, TCEA1, UNC13D, FBXL13, HADHB,
YWHAZ, BACH2, NF1, ZNF562, IKZF1, GABPB2, ATAD2, RNF138, CDK17, HMBOX1, ARID3A, BABAM2, CBL, RAB33B, MYO6, MED12, TAF7, RHBDD2, ARHGAP17, CYBA, AAK1, KMT2A, NCOA2, ACTR3, ZNF398,
PPME1, PICALM, ATP2B4, CPT1A, NMNAT1, PRIM2, PPP6R3, RRBP1, ARL15, HNRNPC, SLC25A37, CHST11, TBC1D5, NEK9, S100PBP, SBNO1, MOB1B, AHCYL2, CHD8, BASP1, WASL, CBFA2T3, LRRFIP2, LRRC4B, ASAP1,
STK24, WDR26, NSD2, VPS13C, HIPK2, ATXN7L1, XRCC4, RPS9, PDE7A, ZMIZ1, ZRANB2, ZNF43, WDPCP, LDHA, MECP2, NOA1, ZMYM2, SQSTM1, SPATS2, CMIP, ACTG1, NFAT5, MAP7, HEXA, PON2,
ZFYVE28, DST, HBS1L, ATP1B3, SLC20A1, SMG1, SYTL2, PDS5A, CENPE, KDM7A, CDK6, USP4, FLNB, GALNT12, VPS26C, PKN1, RCSD1, RUNX1, TRPS1, STIL, DYRK1A, MAP3K20, FRMD8, SRSF4, RPLP1,
FLVCR1, CENPF, P4HA1, ZNF791, GALNT1, WTAP, AEBP2, FTL, ATP8B2, DPP8, DIAPH3, SUMF2, PDZD8, NMU, LMAN1, PRDM2, RPL13A, LIMS1, IST1, DHRS3, ESYT2, RPL6, OLA1

Down-regulated or lower (499):
ABCA3, ABCA7, ABHD3, ABL1, ABL2, ACBD6, ACSL3, ADAM10, ADAM17, ADAMTS6, ADD3, AFF1, AFMID, AGAP1, AGAP3, AGO2, AGPAT3, AGPAT5, AHI1, AHNAK, AKAP1, ANK1, ANKFY1, ANKIB1, ANKRD11,
ANKRD17, ANKS1A, ANP32B, APBA2, ARFGEF2, ARHGAP11A, ARHGAP6, ARID1A, ARL6IP6, ASCC2, ASPH, ASPM, ASXL2, ATG10, ATG5, ATP5IF1, ATXN2, B3GALNT2, BAZ1A, BAZ2B, BCL2L1, BCR, BICD2, BIRC6, BLTP1,
BPNT2, BPTF, BTF3L4, CALU, CASP8, CAVIN1, CBFA2T2, CCAR1, CCDC12, CCT3, CDC123, CDC14A, CDC37, CDC45, CDIN1, CDK13, CEP128, CEP192, CEP85, CEP85L, CFAP251, CHD4, CLYBL, CMTM4, CNOT1,
CNOT10, CNOT4, COA1, COMT, COX5A, COX7A2, COXFA4, CPAP, CPED1, CPSF1, CR1L, CREB3L1, CRK, CRPPA, CSPP1, CTBP2, CTCF, CTNNAL1, CUL3, CWF19L2, DCTN2, DDX10, DDX3X, DDX46, DDX6,
DGCR2, DHCR24, DHX35, DIAPH1, DIP2B, DLG1, DLGAP3, DLK1, DNAH14, DNAJC2, DNAJC5, DNASE2, DNM1L, DOCK9, DOK7, DSTYK, DTNBP1, ECI1, EDARADD, EEF1D, EFTUD2, EIF2AK1, EIF2S1, EIF2S3, EIF3M,
EIF4E, ELL2, ELOVL5, ELOVL6, EPB41, ERBIN, ESRRA, ESRRB, ETF1, EVL, EXOC4, EZH2, FAM13A, FAM13B, FAM193A, FAM216A, FANCA, FBXL5, FBXO28, FBXO46, FBXW11, FDPS, FGF13, FLNC, FNBP4,
FOXN2, FXR1, GALNTL6, GCN1, GDA, GFOD1, GFPT1, GGA1, GHITM, GLYR1, GNB1, GOSR1, GPATCH8, GULP1, H2AZ2, HDAC8, HEATR5B, HNRNPD, HNRNPF, HNRNPR, HNRNPU, HP1BP3, HSP90AA1, HSP90B1, HSPA5,
ICE1, IGF2BP1, IGF2BP2, ILRUN, IMMP2L, INO80, IPO7, IQGAP1, IWS1, JAK1, JMJD1C, KANSL1, KCMF1, KCNH5, KCNQ5, KHDC1, KHDC4, KHSRP, KIAA0319L, KIF18B, KIF20B, KIF21A, KMT2C, KMT2E, KMT5B,
KPNA6, LARP1, LASP1, LBR, LETMD1, LIAS, LRBA, LRP8, LTBP1, LTN1, LUC7L, LUZP1, MADD, MAGT1, MAP3K5, MAP4K3, MAP7D1, MARK3, MARK4, MAZ, MBD5, MBNL1, MCCC1, MCFD2, MCPH1,
MED13, MED15, MEF2C, MEIS2, MESD, METAP1D, METTL8, MIA3, MOB3B, MRE11, MRPS25, MRTFA, MSL2, MTCL2, MTDH, MTF2, MTG2, MTOR, MUSK, MXD1, MXI1, MYEOV, MYO19, MYO1D, NARS1,
NARS2, NASP, NAV1, NDUFA10, NDUFAF6, NEDD4L, NKTR, NLN, NME7, NR6A1, OSBP, OSBPL3, PABPC1, PACS1, PAFAH1B2, PAIP1, PALB2, PCDH9, PCSK7, PDCD6IP, PEX14, PFKFB3, PGRMC2, PHACTR1, PHF6,
PHIP, PHKB, PIBF1, PIGL, PIK3CB, PKN3, PLBD2, PLCD1, PLCL1, PLEKHB2, PPARD, PPARGC1B, PPIB, PPIL2, PPP1R2, PPP2R2A, PPP4R3A, PPP6C, PRELID2, PRKAA1, PRKCA, PRMT2, PRPF40A, PRRC2A, PSEN1,
PSMA1, PSMB1, PSMD14, PSMD5, PTBP2, PTGES2, PTK2, PTP4A2, PTPRA, QKI, QPCTL, RAB11FIP1, RAB27B, RAB3GAP2, RAB7A, RABGEF1, RABGGTB, RAD54L, RASA2, RB1, RBFOX2, RBM15, RBM28, RBMX, REEP3,
REPS1, REV3L, RFC2, RFX7, RHEB, RHOA, RHOBTB3, RHOT1, RICTOR, RIPOR3, RNASE3, RNF10, RNF41, RPL19, RPL22, RPL30, RPL37A, RPLP2, RPRD2, RPS6KA1, RPS6KA3, RPSA, RSBN1L, RSRC2, RTF1,
RTN3, RTN4, RYBP, SACK1H, SAFB2, SCFD2, SEC11A, SEMA4B, SENP5, SEPTIN6, SERBP1, SERINC5, SETD2, SETD5, SETX, SF3B3, SFPQ, SIK2, SINHCAF, SLC25A21, SLC25A3, SLC35D4, SLC37A3, SLC39A11, SLC39A14,
SLC3A2, SLC6A6, SLC7A6, SMARCC1, SMC3, SMPD4, SMYD3, SND1, SORT1, SOX5, SPG11, SRBD1, SREK1, SRPK1, SRRM2, SRSF10, SSU72, ST7L, STAT5A, STON2, STRBP, STRIP2, STXBP5, SUGP2, SUMF1,
SUPT16H, SUSD1, SUZ12, SYAP1, SZRD1, TACC1, TADA3, TAF2, TAF3, TAMM41, TAOK1, TAPBP, TASOR2, TBL1X, TBL1XR1, TCF12, TCF3, TENM1, TENT2, TET3, TFCP2, TFPI, TFR2, TGFBR1, TGOLN2,
THAP4, TIAL1, TIAM2, TIPIN, TLK2, TMEM131L, TMEM161A, TMEM165, TMEM181, TMEM245, TMEM41B, TNFAIP8, TNFRSF10B, TNIK, TNPO1, TNPO2, TNPO3, TOMM20, TOMM6, TPD52L1, TPR, TRA2A, TRAK1, TRAPPC12, TRAPPC9,
TRIM44, TRRAP, TSLIG1, TTC3, TTC7B, TUBA1C, U2SURP, UBE2B, UBE2E3, UBE2L3, UBE2Z, UBE3A, UBR2, UBR3, UBR4, UGGT1, UPF2, USP34, USP7, USP9X, UVRAG, VPS13D, VTI1A, VWDE, WDFY2,
WWOX, XPO1, XPO5, XPR1, YES1, YIF1B, ZC3H18, ZC3HC1, ZCCHC14, ZDHHC14, ZEB2, ZFAND3, ZFR, ZMYM4, ZNF346, ZNF394, ZNF496, ZNF500, ZNF518A, ZNF609, ZNF804A, ZNF804B, ZNF83, ZZEF1

Gene list: K562 QUERCETIN 1ΜM 24H
